Organism: Homo sapiens
Source: Enrichr library Old CMAP
Set type: genes differentially expressed after treatment with a drug or compound
Resource: http://www.broadinstitute.org/cmap/

Up-regulated or higher (100):
- ACACB (acetyl-CoA carboxylase beta)
- ADAM15 (ADAM metallopeptidase domain 15)
- ADAM22 (ADAM metallopeptidase domain 22)
- ADAMTS12 (ADAM metallopeptidase with thrombospondin type 1 motif 12)
- ANO10 (anoctamin 10)
- APOM (apolipoprotein M)
- APP (amyloid beta precursor protein)
- AQP2 (aquaporin 2)
- ARHGAP35 (Rho GTPase activating protein 35)
- ARHGAP4 (Rho GTPase activating protein 4)
- ARHGEF9 (Cdc42 guanine nucleotide exchange factor 9)
- ARR3 (arrestin 3)
- ATG10 (autophagy related 10)
- ATXN2 (ataxin 2)
- BCL2L14 (BCL2 like 14)
- BMAL1 (basic helix-loop-helix ARNT like 1)
- BST1 (bone marrow stromal cell antigen 1)
- CDK16 (cyclin dependent kinase 16)
- CEP152 (centrosomal protein 152)
- CHRM4 (cholinergic receptor muscarinic 4)
- CILP (cartilage intermediate layer protein)
- CLPTM1 (CLPTM1 regulator of GABA type A receptor forward trafficking)
- CNGB3 (cyclic nucleotide gated channel subunit beta 3)
- CREB3 (cAMP responsive element binding protein 3)
- CRELD1 (CRELD disulfide isomerase 1)
- CSF2RA (colony stimulating factor 2 receptor subunit alpha)
- CTDP1 (CTD phosphatase 1)
- CTRB2 (chymotrypsinogen B2)
- CUZD1 (CUB and zona pellucida like domains 1)
- CYP27B1 (cytochrome P450 family 27 subfamily B member 1)
- DDX11 (DEAD/H-box helicase 11)
- DIP2C (DIP2 acetate--CoA ligase C (putative))
- DOCK5 (dedicator of cytokinesis 5)
- DOK3 (docking protein 3)
- ELMO2 (engulfment and cell motility 2)
- ENG (endoglin)
- ERCC8 (ERCC excision repair 8, CSA ubiquitin ligase complex subunit)
- FAM76A (family with sequence similarity 76 member A)
- FANCF (FA complementation group F)
- FH (fumarate hydratase)
- FMO1 (flavin containing dimethylaniline monoxygenase 1)
- FZD4 (frizzled class receptor 4)
- GNG4 (G protein subunit gamma 4)
- GPX2 (glutathione peroxidase 2)
- GRIP2 (glutamate receptor interacting protein 2)
- GUCA2A (guanylate cyclase activator 2A)
- HDAC5 (histone deacetylase 5)
- HTATIP2 (HIV-1 Tat interactive protein 2)
- ID4 (inhibitor of DNA binding 4)
- IL2RB (interleukin 2 receptor subunit beta)
- ITGA7 (integrin subunit alpha 7)
- KLHL35 (kelch like family member 35)
- KRT2 (keratin 2)
- KRT86 (keratin 86)
- LDLRAP1 (low density lipoprotein receptor adaptor protein 1)
- LINC00312 (long independently transcribed non-coding RNA 312)
- LOC729580
- LSP1 (lymphocyte specific protein 1)
- MCC (MCC regulator of Wnt signaling pathway)
- MED13L (mediator complex subunit 13L)
- METTL13 (methyltransferase 13, eEF1A N-terminus and K55)
- MINK1 (misshapen like kinase 1)
- MOB3B (MOB kinase activator 3B)
- MST1 (macrophage stimulating 1)
- NF1 (neurofibromin 1)
- NR4A1 (nuclear receptor subfamily 4 group A member 1)
- NXPH3 (neurexophilin 3)
- OSGIN1 (oxidative stress induced growth inhibitor 1)
- PIK3IP1 (phosphoinositide-3-kinase interacting protein 1)
- PLIN2 (perilipin 2)
- PPP1R16B (protein phosphatase 1 regulatory subunit 16B)
- RHOT2 (ras homolog family member T2)
- RREB1 (ras responsive element binding protein 1)
- S1PR4 (sphingosine-1-phosphate receptor 4)
- SCAF4 (SR-related CTD associated factor 4)
- SEC31B (SEC31 homolog B, COPII component)
- SIRT5 (sirtuin 5)
- SKIC8 (SKI8 subunit of superkiller complex)
- SLC15A2 (solute carrier family 15 member 2)
- SLC17A7 (solute carrier family 17 member 7)
- SLC9A1 (solute carrier family 9 member A1)
- SPON2 (spondin 2)
- SSBP2 (single stranded DNA binding protein 2)
- STAT2 (signal transducer and activator of transcription 2)
- STK25 (serine/threonine kinase 25)
- TBXA2R (thromboxane A2 receptor)
- TCF4 (transcription factor 4)
- TESK1 (testis associated actin remodelling kinase 1)
- THBS3 (thrombospondin 3)
- TIMM22 (translocase of inner mitochondrial membrane 22)
- TNFAIP2 (TNF alpha induced protein 2)
- TNIK (TRAF2 and NCK interacting kinase)
- TRAPPC9 (trafficking protein particle complex subunit 9)
- TTC23 (tetratricopeptide repeat domain 23)
- TWNK (twinkle mtDNA helicase)
- WDR48 (WD repeat domain 48)
- YLPM1 (YLP motif containing 1)
- ZNF606 (zinc finger protein 606)
- ZNF783 (zinc finger protein 783)
- ZSCAN26 (zinc finger and SCAN domain containing 26)

Down-regulated or lower (100):
ABHD3, ACTL6A, AHCTF1, ANKRA2, ARID4A, ASB13, ASRGL1, B4GALT2, BRD9, CAPN1, CGRRF1, CHMP1A, CPA2, CSAD, CTSG, DDA1, DECR2, FAM193B, FAM50B, FCHSD2, FKBP2, FUCA1, FURIN, GADD45A, GATAD2A,
GCLM, GNA12, GNAZ, GNL2, GOT2, GPRC5C, GRM6, GSTA4, H2AC6, HEATR3, HOPX, IFNA17, IRF7, JUNB, KAT2B, KYAT3, LGALS9, LOC202181, MAFB, MFF, MNAT1, MORC3, MRGBP, MRPL28, MYNN,
NAA50, NDE1, NECAB3, NEDD4, NRBF2, ORC1, PCTP, POTEKP, PRELID3B, PRPF19, PTPRCAP, RGP1, RHPN1-AS1, RLIG1, RP2, SCML2, SELP, SH3GL1, SLC25A24, SPATA2L, SRRD, STK39, STXBP3, TAF12, TAF5L,
THAP11, TMEM184B, TRAF6, TRIM9, TSPAN32, TSPYL2, TUBA3C, TUBA4B, UBAC1, UBE2E3, UGDH, USP8, VSIG4, WASF1, WDR76, WDR82, ZBTB5, ZEB2, ZNF184, ZNF250, ZNF264, ZNF268, ZNF280D, ZNF350, ZNF721

Gene set: hydrastine hydrochloride-1740
